# MBD2 KO MOUSE GSE48653 CREEDSID GENE 1051

Organism: Mus musculus
Source: Enrichr library TF Perturbations Followed by Expression
Set type: genes differentially expressed after knockdown, knockout, mutation or overexpression of the named gene
Resource: http://www.ncbi.nlm.nih.gov/geo/

Up-regulated or higher (389):
AHSA2P Adamtsl4 Fpr1 Hacd2 Ncf1 Zfyve21 Polr2k Atf3 Rgs18 Prg4 Pycr1 Pacsin2 Tmed3 H1f2 Nr2f6 Mgst1 Fcgr4 Rhob Serp1 Smim3 Cd200 Gsn Fcgr2b Mafb Skap2
Uhrf1 Themis2 Asf1b Tspan4 Igsf6 Nkg7 Mef2c Ccl5 Slamf7 H2bc4 Mki67 Hacd4 Arg2 Litaf Ccl3 Prdm1 Slc3a2 Klrd1 Hspe1 Nuf2 Mertk Pgam1 Rfc4 Batf3 Rab32
Asah1 Padi4 Itgax Sdf2l1 Itm2a Cacnb3 Asprv1 Hebp1 Slc7a7 Tifa H2ax Sfi1 Chac1 Napsa Spry2 Cd300a Tpi1 Traf2 Marcks Fcer1g Syk Gzmk Dntt Hhex Klhdc2
Cd300lf Anxa1 Ccr1 Klf4 Ifitm2 Fkbp4 Plod1 Prg2 Scpep1 Rhoq Fut8 Pbk Stip1 Flt3 Mmp9 Xbp1 Ostf1 Rag1 Aif1 Cdk1 Msra F5 Tbc1d8 Txndc5 Ifi30
Tnfrsf17 Slc60a1 Lamp2 Apobr Cd93 Hspa1b Cd302 Fn1 LILRB1 Fes Itgam Oosp1 Lilrb4a Creld2 Adgre1 Ccnb2 Adam9 Slpi Ccdc88a Mcm2 Cd7 Dstn Cd14 Cd74 Tfdp1
Ap3s1 Cited2 Bag3 Mrc1 Tnfaip2 Spi1 Anxa3 Cd163 Plaur Tgfbi Sik1 Il1b Lrrc59 C1qa Hmox1 Hmgn3 Il6 Taldo1 Reln Lyn Dnajb9 Mpo Rhou Plin2 Cacna1s
Ddc Pilra Pla2g7 Mrps12 Jchain Lag3 Cybb Clic4 MT2A Ppic Tcf19 Fcgrt Gzmb Lrg1 Lmo4 Csf1r Btk Hsph1 Irf8 Cd177 Myb Stmn1 Mtm1 Pole2 Elane
Cd19 Hck Fkbp2 Ms4a1 Sap30 Hlx F13a1 Tpst1 Vcam1 Tyrobp Nacc2 Slc40a1 Klf5 Sox4 Grn Ahsa1 Lyl1 Cd9 Myadm Psap Eaf2 Cebpb Crtam Ehd4 Endou
Enpep Fpr2 Derl3 Pou2af1 Ptgr1 Ell2 C1qb Cfp Epx Pld4 Slc16a6 Il18 Mettl9 Fgr Cacybp Plekho1 Ccna2 Rpap3 S100a9 Cd79b Pdia4 Ctsg Sash1 Fgd2 Alox5ap
Vpreb1a Blnk Slc11a1 Csf3r Lgals3 Xdh Prg3 Ctsh Lrp1 Lst1 Fosb Thbd Ckap4 Slc16a1 Apoe Dusp6 Cd5l Prtn3 Ncf2 Elovl6 Hsp90aa1 Fndc3a Pgd Plac8 Pkig
Ctsc Cd22 Dok3 Mmp8 Mpeg1 C1qc Edf1 Alox15 App Cycs Tcf4 Ly6d Fcrla Clec7a Ugt1a10 ADGRE4P Lmo2 Pglyrp1 Blk Ctsl Hspd1 Tgm2 Tm6sf1 Appl2 Creg1
Ogfrl1 S1pr5 Cisd1 Cpa3 Ighg3 Cks2 Ssr2 Tsc22d1 Gns Ceacam1 Rps27l Il5 Chst1 Manf Igk Racgap1 CSF2RBP1 Adss1 Herpud1 Ecm1 Nsg2 Ddit4 Adamdec1 Syvn1 Ltb4r1
Kctd12 Ebf1 Apobec1 Mrpl20 Gem Cela1 Rab30 Kmo Jun Metrnl Alpl Snrpd1 Nfe2 Ube2c Cks1b Lgals7 Ciita Pygl Ifitm1 Birc5 Adgrg3 Naaa Plek Ly86 Hdc
Fos Basp1 Sdc1 Postn Eomes Gzma Klrc1 Cst3 Jdp2 Prickle1 Msrb1 Creb3l2 Bcar3 Ddx3y Rad51 Hp Ifitm3 P4hb Ltf Hsp90b1 Vpreb3 Rrm2 Slc35b1 Dram1 Fcer1a
Cd68 NR1I4 Cebpd Cd24a Chordc1 Tnfrsf13c E2f8 Gga2 Mmp14 Ier3 Hcar2 Ctsz S100a8 Lcn2 Lap3 Plcg2 Slc45a3 Il21 Camp Spib Syce2 Hspa1a C3 Rnf130 Spic
Pon3 Rgcc Cd79a Orm1 Emp1 Cadm1 Selenom Ccl4 Morf4l2 Edem2 Zeb2 Unc93b1 Plbd1 Pafah1b3

Down-regulated or lower (120):
- Zdhhc2 (zinc finger, DHHC domain containing 2)
- Rtf2 (replication termination factor 2)
- Gbp6 (guanylate binding protein 6)
- Slc22a2 (solute carrier family 22 (organic cation transporter), member 2)
- Gbp7 (guanylate binding protein 7)
- Dtx3 (deltex 3, E3 ubiquitin ligase)
- Ctla4 (cytotoxic T-lymphocyte-associated protein 4)
- Gpm6b (glycoprotein m6b)
- Kcnn4 (potassium intermediate/small conductance calcium-activated channel, subfamily N, member 4)
- Rrad (Ras-related associated with diabetes)
- Trim13 (tripartite motif-containing 13)
- Ctsw (cathepsin W)
- Rnf167 (ring finger protein 167)
- Icos (inducible T cell co-stimulator)
- S100a4 (S100 calcium binding protein A4)
- Rarg (retinoic acid receptor, gamma)
- Ccr6 (C-C motif chemokine receptor 6)
- Ccl1 (C-C motif chemokine ligand 1)
- Lpxn (leupaxin)
- Tspan32 (tetraspanin 32)
- Syt11 (synaptotagmin XI)
- Mxra8 (matrix-remodelling associated 8)
- Fyb1 (FYN binding protein 1)
- Tnfrsf25 (tumor necrosis factor receptor superfamily, member 25)
- Tnf (tumor necrosis factor)
- Rab37 (RAB37, member RAS oncogene family)
- Ttc39c (tetratricopeptide repeat domain 39C)
- Ccr8 (C-C motif chemokine receptor 8)
- Ephx1 (epoxide hydrolase 1, microsomal)
- Tnfsf11 (tumor necrosis factor (ligand) superfamily, member 11)
- Foxp3 (forkhead box P3)
- Btg2 (BTG anti-proliferation factor 2)
- Arhgef5 (Rho guanine nucleotide exchange factor 5)
- Tktl1 (transketolase-like 1)
- Arl2bp (ADP-ribosylation factor-like 2 binding protein)
- P2rx7 (purinergic receptor P2X, ligand-gated ion channel, 7)
- Actg2 (actin, gamma 2, smooth muscle, enteric)
- Shisa5 (shisa family member 5)
- Cd83 (CD83 antigen)
- Capn3 (calpain 3)
- Rnf43 (ring finger protein 43)
- Prrt1 (proline-rich transmembrane protein 1)
- Lrig1 (leucine-rich repeats and immunoglobulin-like domains 1)
- Lta (lymphotoxin A)
- Lfng (LFNG O-fucosylpeptide 3-beta-N-acetylglucosaminyltransferase)
- Junb (jun B proto-oncogene, AP-1 transcription factor subunit)
- Armc7 (armadillo repeat containing 7)
- GIMAP3P
- Kcnh2 (potassium voltage-gated channel, subfamily H (eag-related), member 2)
- Rgs16 (regulator of G-protein signaling 16)
- Arl4c (ADP-ribosylation factor-like 4C)
- Xist (inactive X specific transcripts)
- Casp1 (caspase 1)
- Ptger2 (prostaglandin E receptor 2 (subtype EP2))
- Mbd2 (methyl-CpG binding domain protein 2)
- Grik5 (glutamate receptor, ionotropic, kainate 5 (gamma 2))
- Ntn4 (netrin 4)
- Sytl2 (synaptotagmin-like 2)
- Gimap7 (GTPase, IMAP family member 7)
- Bcl2l15 (BCLl2-like 15)
- Gbp3 (guanylate binding protein 3)
- Spock2 (sparc/osteonectin, cwcv and kazal-like domains proteoglycan 2)
- Ltb (lymphotoxin B)
- Cish (cytokine inducible SH2-containing protein)
- Rbl2 (RB transcriptional corepressor like 2)
- Cd3g (CD3 antigen, gamma polypeptide)
- Pdzk1ip1 (PDZK1 interacting protein 1)
- Tbxa2r (thromboxane A2 receptor)
- Zscan2 (zinc finger and SCAN domain containing 2)
- Ddx60 (DExD/H box helicase 60)
- Dgka (diacylglycerol kinase, alpha)
- Sapcd1 (suppressor APC domain containing 1)
- Ephb6 (Eph receptor B6)
- Nckap1 (NCK-associated protein 1)
- Casp4 (caspase 4, apoptosis-related cysteine peptidase)
- Trim59 (tripartite motif-containing 59)
- Gstm4 (glutathione S-transferase, mu 4)
- Slc7a10 (solute carrier family 7 (cationic amino acid transporter, y+ system), member 10)
- Sytl1 (synaptotagmin-like 1)
- Kcna3 (potassium voltage-gated channel, shaker-related subfamily, member 3)
- Ccr9 (C-C motif chemokine receptor 9)
- Batf (basic leucine zipper transcription factor, ATF-like)
- Mdfic (MyoD family inhibitor domain containing)
- Cd200r1 (CD200 receptor 1)
- Nrp1 (neuropilin 1)
- Dusp7 (dual specificity phosphatase 7)
- Slc39a4 (solute carrier family 39 (zinc transporter), member 4)
- Tnfrsf18 (tumor necrosis factor receptor superfamily, member 18)
- Prdm5 (PR domain containing 5)
- Cxcr6 (C-X-C motif chemokine receptor 6)
- Itga7 (integrin alpha 7)
- Gnb5 (guanine nucleotide binding protein (G protein), beta 5)
- Fgf13 (fibroblast growth factor 13)
- Ebi3 (Epstein-Barr virus induced gene 3)
- Ikzf4 (IKAROS family zinc finger 4)
- Izumo1r (IZUMO1 receptor, JUNO)
- Ifng (interferon gamma)
- Gimap4 (GTPase, IMAP family member 4)
- Jak3 (Janus kinase 3)
- Gpr34 (G protein-coupled receptor 34)
- Sdcbp2 (syndecan binding protein (syntenin) 2)
- Lck (lck proto-oncogene, Src family tyrosine kinase)
- Gimap6 (GTPase, IMAP family member 6)
- Atp6v0e2 (ATPase, H+ transporting, lysosomal V0 subunit E2)
- Acsbg1 (acyl-CoA synthetase bubblegum family member 1)
- Mgmt (O-6-methylguanine-DNA methyltransferase)
- Penk (preproenkephalin)
- Gata3 (GATA binding protein 3)
- Suox (sulfite oxidase)
- Slc14a1 (solute carrier family 14 (urea transporter), member 1)
- Rassf1 (Ras association (RalGDS/AF-6) domain family member 1)
- Hcst (hematopoietic cell signal transducer)
- Pglyrp2 (peptidoglycan recognition protein 2)
- Tnfrsf4 (tumor necrosis factor receptor superfamily, member 4)
- Cxcr3 (C-X-C motif chemokine receptor 3)
- Lclat1 (lysocardiolipin acyltransferase 1)
- Cd44 (CD44 antigen)
- Sit1 (suppression inducing transmembrane adaptor 1)
- Ptger4 (prostaglandin E receptor 4 (subtype EP4))
- Cd96 (CD96 antigen)

Study: GSE48653
